Organism: Homo sapiens
Source: Enrichr library Drug Perturbations from GEO 2014
Set type: genes differentially expressed after treatment with a drug or compound
Resource: http://www.ncbi.nlm.nih.gov/geo/

Up-regulated or higher (97):
- TRAF1 (TNF receptor associated factor 1)
- PPIA (peptidylprolyl isomerase A)
- LOC680244
- GPR20 (G protein-coupled receptor 20)
- NLK (nemo like kinase)
- MURVY
- CFH (complement factor H)
- PREPL (prolyl endopeptidase like)
- IL17RC (interleukin 17 receptor C)
- NFASC (neurofascin)
- PLOD1 (procollagen-lysine,2-oxoglutarate 5-dioxygenase 1)
- ENAH (ENAH actin regulator)
- LOC158402
- FAM13C (family with sequence similarity 13 member C)
- PRL2C3
- HCFC1 (host cell factor C1)
- SAC3D1 (SAC3 domain containing 1)
- FAF2 (Fas associated factor family member 2)
- CHN2 (chimerin 2)
- LOC728288
- KIF11 (kinesin family member 11)
- CMC2 (C-X9-C motif containing 2)
- PLN (phospholamban)
- ITGB2L
- E130303B20RIK
- SISA
- PDE2A (phosphodiesterase 2A)
- 4633401B06RIK
- LPP (LIM domain containing preferred translocation partner in lipoma)
- PAX5 (paired box 5)
- EEF1A2 (eukaryotic translation elongation factor 1 alpha 2)
- LOC100859930
- CSN1S1 (casein alpha s1)
- H2AZ2 (H2A.Z variant histone 2)
- AKR1C1 (aldo-keto reductase family 1 member C1)
- UHMK1 (U2AF homology motif kinase 1)
- CREG1 (cellular repressor of E1A stimulated genes 1)
- CCDC136 (coiled-coil domain containing 136)
- MIS18BP1 (MIS18 binding protein 1)
- SOHLH1 (spermatogenesis and oogenesis specific basic helix-loop-helix 1)
- PPIP5K1 (diphosphoinositol pentakisphosphate kinase 1)
- ID4 (inhibitor of DNA binding 4)
- 1810015C04RIK
- H1-9P (H1.9 linker histone, pseudogene)
- TRIM39 (tripartite motif containing 39)
- VPS37D (VPS37D subunit of ESCRT-I)
- TRA2B (transformer 2 beta homolog)
- P2RX5 (purinergic receptor P2X 5)
- BMP7 (bone morphogenetic protein 7)
- ANCE-5
- EIF4B (eukaryotic translation initiation factor 4B)
- MRPS16 (mitochondrial ribosomal protein S16)
- UBA52 (ubiquitin A-52 residue ribosomal protein fusion product 1)
- QRICH2 (glutamine rich 2)
- TRIO (trio Rho guanine nucleotide exchange factor)
- RBM22 (RNA binding motif protein 22)
- ZC3H18-DT (ZC3H18 divergent transcript)
- PIGR (polymeric immunoglobulin receptor)
- RASGRP1 (RAS guanyl releasing protein 1)
- CYSLTR1 (cysteinyl leukotriene receptor 1)
- DNAI7 (dynein axonemal intermediate chain 7)
- TFE3 (transcription factor binding to IGHM enhancer 3)
- LGR6 (leucine rich repeat containing G protein-coupled receptor 6)
- PAQR5 (progestin and adipoQ receptor family member 5)
- OR11A1 (olfactory receptor family 11 subfamily A member 1)
- OS02G0791400
- PARD6A (par-6 family cell polarity regulator alpha)
- POLE4 (DNA polymerase epsilon 4, accessory subunit)
- KYNU (kynureninase)
- CDX2 (caudal type homeobox 2)
- COXFA4 (cytochrome c oxidase associated subunit FA4)
- PCGF5 (polycomb group ring finger 5)
- DEPP1 (DEPP autophagy regulator 1)
- FGF2 (fibroblast growth factor 2)
- 2310007B03RIK
- 1700129C05RIK
- ATP1A3 (ATPase Na+/K+ transporting subunit alpha 3)
- TLK2 (tousled like kinase 2)
- PCOLCE (procollagen C-endopeptidase enhancer)
- TECTA (tectorin alpha)
- CYB561 (cytochrome b561)
- OC90 (otoconin 90)
- SRPK2 (SRSF protein kinase 2)
- HNF4A (hepatocyte nuclear factor 4 alpha)
- TXNL4B (thioredoxin like 4B)
- MAPK1 (mitogen-activated protein kinase 1)
- PBRM1 (polybromo 1)
- JSRP1 (junctional sarcoplasmic reticulum protein 1)
- PBX1 (PBX homeobox 1)
- POLH (DNA polymerase eta)
- PLEKHA5 (pleckstrin homology domain containing A5)
- MYO1B (myosin IB)
- BIRC6 (baculoviral IAP repeat containing 6)
- D230022J07RIK
- TUFM (Tu translation elongation factor, mitochondrial)
- FGFR2 (fibroblast growth factor receptor 2)
- UBE2V1 (ubiquitin conjugating enzyme E2 V1)

Down-regulated or lower (54):
FCGR1A, 9030622O22RIK, A730094L24RIK, PNLIPRP2, PPIL4, OS04G0527000, STK4, PIRA5, EPHX3, SDC1, VPS36, PCDH17, PCDH7, GPR37, RGS17, REC8, UNQ1887, DEFB6, SCARB1, C330006P03RIK, C21orf91, FANCL, 1700029F12RIK, TJP1, OS03G0848700,
MYBBP1A, PER3, ZNF384, PIAS2, RORC, ZNF280B, JUP, IDH1, NCOR2, DNAJB8, H4C2, ATP1B2, EFCAB11, NFKB1, ZIM2, CTAGE1, CSNK1G1, FGF7, GTF2A2, ACAD8, POLR3H, LY6G6C, PPM1L, SF3A2, GRPEL2,
OS06G0498800, CENPV, ATP6V0E2, MCM2

Gene list: estradiol oncorhynchus mykiss gpl5478 gse8226 chdir
Study: GSE8226
